Organism: Homo sapiens
Source: BioGRID ORCS
Library: CRISPRa (Heaton, 2017) (CRISPRa, activation, SAM (NLS-dCas9-VP64/MS2-p65-HSF1))
Format: Pool, positive selection
Genes scored: 1190
Analysis: Ss=log10(10,000/Ranked position based on abundance)
Hit criterion: Score.1 (Log10) > 4.0
Study: Heaton BE (2017), PMID 28813663

Hits (25):
- B4GALNT2 (beta-1,4-N-acetyl-galactosaminyltransferase 2 (SID blood group)): Log10 131
- PLD5 (phospholipase D family member 5): Log10 25.9
- RAD17 (RAD17 checkpoint clamp loader component): Log10 25.6
- NPIPA7 (nuclear pore complex interacting protein family member A7): Log10 20.4
- PPP2R2B (protein phosphatase 2 regulatory subunit Bbeta): Log10 18.6
- IFT70A (intraflagellar transport 70A): Log10 16.3
- TP53AIP1 (tumor protein p53 regulated apoptosis inducing protein 1): Log10 15.3
- RIN2 (Ras and Rab interactor 2): Log10 15.1
- HEPH (hephaestin): Log10 14
- FNDC5 (fibronectin type III domain containing 5): Log10 12.9
- TSPAN10 (tetraspanin 10): Log10 12.6
- HTATIP2 (HIV-1 Tat interactive protein 2): Log10 12.2
- FAM177B (family with sequence similarity 177 member B): Log10 12
- LINC02874 (long independently transcribed non-coding RNA 2874): Log10 11.9
- ORM2 (orosomucoid 2): Log10 11.7
- TRIM48 (tripartite motif containing 48): Log10 11.5
- WASHC1 (WASH complex subunit 1): Log10 11.3
- TM9SF2 (transmembrane 9 superfamily member 2): Log10 11.1
- TPPP2 (tubulin polymerization promoting protein family member 2): Log10 10.6
- GOLGA8M (golgin A8 family member M): Log10 10.3
- OR6V1 (olfactory receptor family 6 subfamily V member 1): Log10 10.3
- FREM1 (FRAS1 related extracellular matrix 1): Log10 10.1
- PRAMEF20 (PRAME family member 20): Log10 9.51
- SYBU (syntabulin): Log10 9.38
- LMNA (lamin A/C): Log10 9.27

Screen: Gene activation results in increased resistance to virus in A-549, Virus: Influenza A (A/Puerto Rico/8/1934(H1N1) 5 MOI
The authors used a ZsGreen reporter to identify cells in which activation of a gene  results in the cell being refractory to  IAV infection|These cells were then sequenced to identify enriched sgRNAs|Activation of the gene=protective effect, gene normally plays a protective role against infection
Cells: A-549 (Lung Cancer Cell Line)
Setup: Virus Exposure, 5 Days, Virus: Influenza A (A/Puerto Rico/8/1934(H1N1) 5 MOI
Phenotype: response to virus
